Organism: Homo sapiens
Source: Enrichr library LINCS L1000 Chem Pert
Set type: genes differentially expressed after treatment with a drug or compound
Resource: https://clue.io/

Up-regulated or higher (127):
- NEFH (neurofilament heavy chain)
- H2BC5 (H2B clustered histone 5)
- NRCAM (neuronal cell adhesion molecule)
- CRYAB (crystallin alpha B)
- TLE1 (TLE family member 1, transcriptional corepressor)
- CFB (complement factor B)
- NACC2 (NACC family member 2)
- SEMA3B (semaphorin 3B)
- LIMCH1 (LIM and calponin homology domains 1)
- PPL (periplakin)
- GPC1 (glypican 1)
- PTGER4 (prostaglandin E receptor 4)
- ARHGEF3 (Rho guanine nucleotide exchange factor 3)
- TPP1 (tripeptidyl peptidase 1)
- TNFRSF10B (TNF receptor superfamily member 10b)
- GPM6B (glycoprotein M6B)
- RARRES1 (retinoic acid receptor responder 1)
- CBS (cystathionine beta-synthase)
- COL4A5 (collagen type IV alpha 5 chain)
- RABAC1 (Rab acceptor 1)
- TOX3 (TOX high mobility group box family member 3)
- PLAAT4 (phospholipase A and acyltransferase 4)
- PRUNE2 (prune homolog 2 with BCH domain)
- NMRK1 (nicotinamide riboside kinase 1)
- GOLGA8B (golgin A8 family member B)
- SESN1 (sestrin 1)
- IL32 (interleukin 32)
- TMEM59 (transmembrane protein 59)
- ASS1 (argininosuccinate synthase 1)
- ALOX5 (arachidonate 5-lipoxygenase)
- PLXNB2 (plexin B2)
- PIK3C2B (phosphatidylinositol-4-phosphate 3-kinase catalytic subunit type 2 beta)
- SOX4 (SRY-box transcription factor 4)
- ZMAT3 (zinc finger matrin-type 3)
- MAF (MAF bZIP transcription factor)
- AHNAK2 (AHNAK nucleoprotein 2)
- SLC6A8 (solute carrier family 6 member 8)
- SELENBP1 (selenium binding protein 1)
- FAS (Fas cell surface death receptor)
- CES2 (carboxylesterase 2)
- ABAT (4-aminobutyrate aminotransferase)
- LAMP2 (lysosome associated membrane protein 2)
- GBP2 (guanylate binding protein 2)
- STS (steroid sulfatase)
- METRN (meteorin, glial cell differentiation regulator)
- PHLDA3 (pleckstrin homology like domain family A member 3)
- FDXR (ferredoxin reductase)
- BCL6 (BCL6 transcription repressor)
- MVP (major vault protein)
- THSD7A (thrombospondin type 1 domain containing 7A)
- C1RL (complement C1r subcomponent like)
- AGL (amylo-alpha-1,6-glucosidase and 4-alpha-glucanotransferase)
- ADGRL2 (adhesion G protein-coupled receptor L2)
- TRIM22 (tripartite motif containing 22)
- PSD3 (pleckstrin and Sec7 domain containing 3)
- CCDC92 (coiled-coil domain containing 92)
- ITGB2 (integrin subunit beta 2)
- C14orf132 (chromosome 14 open reading frame 132)
- FAT1 (FAT atypical cadherin 1)
- CD14 (CD14 molecule)
- HADHA (hydroxyacyl-CoA dehydrogenase trifunctional multienzyme complex subunit alpha)
- NUPR1 (nuclear protein 1, transcriptional regulator)
- ANXA4 (annexin A4)
- MXRA5 (matrix remodeling associated 5)
- CXCR4 (C-X-C motif chemokine receptor 4)
- GPX2 (glutathione peroxidase 2)
- H2AC6 (H2A clustered histone 6)
- SPP1 (secreted phosphoprotein 1)
- IGFBP2 (insulin like growth factor binding protein 2)
- ATP1A2 (ATPase Na+/K+ transporting subunit alpha 2)
- SPATA20 (spermatogenesis associated 20)
- DDB2 (damage specific DNA binding protein 2)
- ACKR3 (atypical chemokine receptor 3)
- ITM2B (integral membrane protein 2B)
- CXADR (CXADR cell adhesion molecule)
- OBSL1 (obscurin like cytoskeletal adaptor 1)
- CX3CR1 (C-X3-C motif chemokine receptor 1)
- ORAI3 (ORAI calcium release-activated calcium modulator 3)
- RPS27L (ribosomal protein S27 like)
- CASP1 (caspase 1)
- NOTCH1 (notch receptor 1)
- SCNN1A (sodium channel epithelial 1 subunit alpha)
- BST2 (bone marrow stromal cell antigen 2)
- RNASET2 (ribonuclease T2)
- MAGI2 (membrane associated guanylate kinase, WW and PDZ domain containing 2)
- SULT1A1 (sulfotransferase family 1A member 1)
- SLC67A1 (solute carrier family 67 member 1)
- SOX2 (SRY-box transcription factor 2)
- EFNA1 (ephrin A1)
- HMGN3 (high mobility group nucleosomal binding domain 3)
- PSAP (prosaposin)
- OSBPL9 (oxysterol binding protein like 9)
- PRDX2 (peroxiredoxin 2)
- LIMK2 (LIM domain kinase 2)
- CD40 (CD40 molecule)
- BTBD3 (BTB domain containing 3)
- HLA-E (major histocompatibility complex, class I, E)
- BSCL2 (BSCL2 lipid droplet biogenesis associated, seipin)
- SLC35E2B (solute carrier family 35 member E2B)
- AOPEP (aminopeptidase O (putative))
- CDKN1A (cyclin dependent kinase inhibitor 1A)
- TSPAN31 (tetraspanin 31)
- MAGED2 (MAGE family member D2)
- ITFG1 (integrin alpha FG-GAP repeat containing 1)
- TBX2 (T-box transcription factor 2)
- PYCARD (PYD and CARD domain containing)
- DNAJB2 (DnaJ heat shock protein family (Hsp40) member B2)
- FCGBP (Fc gamma binding protein)
- TNNC1 (troponin C1, slow skeletal and cardiac type)
- PTP4A1 (protein tyrosine phosphatase 4A1)
- SLC2A3 (solute carrier family 2 member 3)
- BAX (BCL2 associated X, apoptosis regulator)
- PPIC (peptidylprolyl isomerase C)
- PIR (pirin)
- LRRC8D (leucine rich repeat containing 8 VRAC subunit D)
- MTSS1 (MTSS I-BAR domain containing 1)
- MINDY1 (MINDY lysine 48 deubiquitinase 1)
- NCAM1 (neural cell adhesion molecule 1)
- TFPI (tissue factor pathway inhibitor)
- NEAT1 (nuclear paraspeckle assembly transcript 1)
- SH3BP5 (SH3 domain binding protein 5)
- GSN (gelsolin)
- SURF1 (SURF1 cytochrome c oxidase assembly factor)
- COQ9 (coenzyme Q9)
- SULT1A2 (sulfotransferase family 1A member 2)
- SLC4A4 (solute carrier family 4 member 4)
- TMT1A (thiol methyltransferase 1A)

Down-regulated or lower (168):
ZWINT, CDC6, IGFBP7, DBF4, MICAL2, HMGB2, VRK1, ATAD2, DUSP6, NAV3, AURKB, ADRB2, DLK1, FOXM1, TUBB, RAD51AP1, NEIL3, DEK, CDC45, SNRPB, BRCA1, MAD2L1, SPARC, PAICS, UGCG,
CDC25A, TMPO, EIF4EBP1, MYBL2, RACGAP1, FSTL1, MT2A, STMN1, CCN2, MCM4, POLR3K, MCM2, EXOSC9, CCND1, MT1F, UBE2S, PPARG, GAL, HPRT1, COL1A2, SPC25, GSTO1, TOP2A, MYBL1, SNRPG,
CCN1, CENPU, HSPA14, HJURP, DTL, SUV39H1, FEN1, HMGA2, EXO1, CIT, SMS, MCM6, CEP55, UCK2, DSCC1, LTBP2, NCAPG, MAFF, CTNNAL1, CCNE2, DKK1, RRM2, NEK2, ASF1B, HOXC6,
UBE2C, GABPB1, EZH2, TYMS, DNAJC9, COL6A3, S100A9, LMNB1, SERPINE1, RANBP1, ITGAE, POLE2, THBS1, CCNF, MCM7, NET1, KIF14, RAD51, BIRC5, KIF11, SMAD3, CKS1B, RBM14, MT1X, FANCI,
RGS2, NUSAP1, BUB3, SRSF2, CLDN3, ALDH1A3, FABP5, COL6A1, TRIP13, CDH11, UAP1, CDK2, KIF18B, CDCA4, LAMP5, PRC1, DLGAP5, MGLL, TPX2, LMNB2, IGHM, MBP, KIF4A, H2AX, RAB31,
TACC3, CCNA2, GINS1, ASPM, KRT6B, ANP32E, CENPA, SMC4, COL4A1, TACSTD2, INHBA, MKI67, SLC20A1, IER3, MELK, SMURF2, TSPAN5, DCK, CENPN, EFHD2, CXCL1, LAMC2, ECT2, SMAGP, SRSF7,
RFC2, PBK, COL4A2, CDK1, MMP1, COL1A1, FOSL1, IGFBP3, MCM5, MCM10, GINS2, RFWD3, HMGA1, STX1A, SHCBP1, PDGFRA, PCLAF, CDKN3

Set: LJP005 A375 24H-TWS-119-10
